# CPC006 A549 6H-BRD-K56411643-10.0

Organism: Homo sapiens
Source: Enrichr library LINCS L1000 Chem Pert
Set type: genes differentially expressed after treatment with a drug or compound
Resource: https://clue.io/

Up-regulated or higher (168):
AAMDC, AASS, ABCA4, ADARB1, ADCY2, ADCYAP1, ADH5, AK2, APBA1, APOOL, ARHGAP19, ARHGAP33, ARHGEF3, ARHGEF6, ARID1A, ASRGL1, ATP6V0E1, BAP1, BBX, BIRC2, BSPRY, BTBD2, C1orf54, C1QA, C1QB,
C2CD5, C5, CA3, CACNA1D, CACNG4, CACNG5, CAP2, CAPN10, CAPRIN1, CAV2, CAV3, CBLB, CBLL1, CCL25, CCNC, CCND2, CD44, CD80, CDC14A, CDH3, CDK10, CEP72, CEP76, CFH, CHML,
CLASP2, CNR1, CNTN1, COL1A1, COL8A2, COPZ2, CPD, CPLX2, CRTC1, CSNK2A1, CYLD, DBP, DDX4, DICER1, DNAJC6, DPYSL3, DR1, DST, DTNA, ECEL1, EDA, ELAVL1, ELP4, EMG1, EPOR,
EPS8L1, EXD3, FBXL12, FBXO24, FBXW10B, FNDC4, FRS2, FUS, FUT3, GABRB3, GJB5, GLP2R, GLRA3, GPC1, GPR107, GPR22, GRN, GTF2H3, GTPBP1, GUCY1B1, GZMA, H3C3, HACD3, HADH, HAUS5,
HAVCR1, HCG4B, HEMK1, HIGD1B, HIGD2A, HIRA, HLF, HNF4G, HOMER2, HSP90B1, HSPH1, IGHM, IRS4, ITGA4, ITPR1, JPT2, JUN, KCNJ1, KDM3A, KIAA0753, KIRREL1, KLHL21, LAP3, MAIP1, MAP2K2,
MMP1, MPC2, MPIG6B, MTMR7, NCR3, NEU2, NKAPD1, NOS3, NOTCH1, NPY, NREP, NRP2, PAX4, PDGFRA, PHGDH, PKP3, PLCE1, POU5F1P4, PPP1R17, PRPSAP2, PSMB5, PTGDR, PTK2B, PTN, REEP5,
REG1CP, RITA1, SIRT3, SLC5A6, SORBS3, STIMATE, STUM, TBC1D1, TFPI, TLCD3A, TRIM13, UNC93B1, UTP14A, VWA7, XK, ZC3H7B, ZNF586, ZWINT

Down-regulated or lower (146):
AAK1, AASDHPPT, ABCG1, ACSBG1, ACTB, ADAMTS1, ADAMTS7, ADCK2, ADCY2, AHCYL2, AK2, ALDH9A1, ALDOA, ALOX12P2, ALPL, AOAH, APOC4, APOL5, ARF1, ARHGAP33, ARID5B, ARMC9, ASGR2, ATP6V1D, ATP8B2,
AURKA, B3GALT1, B4GALT7, BCL6, BLMH, BLOC1S1, BLVRA, BMAL1, BNC2, BNIP3L, BRAP, C3, CACNA1I, CACNB1, CALM1, CALU, CASK, CCDC28B, CCN2, CCT7, CD84, CD8B, CDC6, CEP135, CES3,
CHD3, CHL1, CHRNE, CIITA, CLDN11, CLDN18, CLEC1B, CLEC7A, CLN5, CLUL1, COL18A1, COPB2, CPNE6, CPOX, CROCCP3, CSNK2A1, CTAG2, CTSE, DAG1, DAXX, DDX3X, DEGS1, DEPDC5, DKK3, DMXL2,
DPH2, DPP6, DPYD, DRAM1, EFHD1, EGFR, EIF5A, ELP5, FAM13A, FER, FERMT2, FGA, FGFR2, FOXO4, FUBP1, GABRR2, GBE1, GCNT3, GEMIN7, GGA1, GGTLC2, GMPR2, GPR135, GRB14, GTF2E2,
HAMP, HAND2, HBB, HESX1, HIF1AN, HLA-DMA, HLA-DRA, HROB, ICAM1, IGFBP3, KCNK5, KIAA0319L, KLK13, LINC00652, LINC01565, LRRC15, LYRM1, MAPKAPK2, MBNL1, MFNG, MTCL1, NALF2, NRAS, NUS1P3, PCM1,
PIK3R4, PLEKHH3, PPP1R7, PPWD1, PRB1, RAB3GAP1, RECK, RPN1, RXYLT1, SESN1, STAT5B, TAT, TEAD3, TGM4, TMCO1, TMEM97, TP53BP1, WASHC4, WDTC1, XBP1, ZNF821
